CPC008 A549 6H-ncgc00167107-01-10.0
Homo sapiens, Enrichr library LINCS L1000 Chem Pert

Set type: genes differentially expressed after treatment with a drug or compound
Resource: https://clue.io/

Up-regulated or higher (74):
PHKA1, PCLAF, TANK, GNG5, KRTAP9-9, C1orf35, DENR, NEU2, DNAH3, CTBP2, MT1G, HTR5A, CLDN15, CLCNKB, IPO7, ACSL5, DKFZP434A062, TRIB3, SHTN1, MEIS3P1, NOS3, MTMR7, TAOK1, EPOR, BMAL1,
ATXN10, CDC14B, ARHGEF18, JPT2, DMWD, APOOL, INPP5B, HEMK1, INTS3, CPN2, ATXN2L, OGFRL1, AAGAB, CCND2, DDX31, IL16, FBXO9, ADSS2, AMHR2, CCDC106, FBXO24, BIRC2, KRT10, ERG, ODR4,
NBR1, ATP2B1, GTF2H3, ARIH1, CLOCK, ECEL1, BMP10, CORIN, CDK10, NCR3, MAP2K2, DKK3, ADSL, PMS2P5, PIN1P1, ACAA2, LOC145678, H2BC21, NR4A3, DDX28, PHKB, PMEPA1, DLEC1, IL22RA1

Down-regulated or lower (46):
ABHD5, ACOX1, AMZ2, APBB2, APMAP, APOOL, ASB4, C6orf62, CAPNS1, CAPRIN1, CD58, CDC14B, CDK13, CDK7, CEP164, CTNND1, CUL9, DBP, DHTKD1, DPF2, EIF4EBP1, ELK4, ENPP1, FN1, GABPA,
GTF2E2, HCG4B, HELLS, HLA-DRA, HSPA1A, IGFBP3, IRX5, ITGB5, PPP1R17, PTK2B, RETREG2, RNMT, TBC1D31, TIMM9, TIPARP, TMCO1, TMEM230, USP14, ZNF813, ZWILCH, ZWINT
